Organism: Homo sapiens
Source: Harmonizome dataset LINCS L1000 CMAP Signatures of Differentially Expressed Genes for Small Molecules
Set type: small molecule perturbation
Association: gene-small molecule associations by differential expression of gene following small molecule perturbation
Measurement: gene expression by L1000 assay

Increased expression (145):
1060P11.3, ABL1, ACKR3, ADM, AGAP1, ANKRD12, ARHGEF2, ASNS, ASS1, ATF3, ATF4, ATP2B1, BAG3, BAMBI, BMP2, BNIP3, BNIP3L, BTG1, BTG2, BTG3, CAMK2N1, CCNL1, CD55, CDKN1A, CEBPB,
CEBPG, CFD, CHAC1, CHI3L1, CHMP1B, COL9A2, COXFA4L2, CRABP1, CSGALNACT2, CTH, CXCL1, CXCL8, DDIT3, DDIT4, DDX17, DNAJB1, DUSP1, DUSP2, DUSP5, EIF1, EIF2AK3, ELF3, EPAS1, FAM13A, FCGR2B,
FOS, FOSB, FRMD4B, FTH1, FZD10, GABARAPL1, GULP1, HERPUD1, HILPDA, HK2, HLA-DQA1, HMGA1, HMOX1, HNRNPD, HSPA1A, HSPA6, HSPD1, HSPH1, IFRD1, IGF2BP2, IGFBP2, IGKV1-5, IL1R1, INSIG1, ISG20,
JUN, JUNB, KDM3A, KLF4, KLF6, KLHL21, KLHL24, LARP6, LGALS8, MAF, MAP1LC3B, MAPKAPK5, MARCHF6, MLF1, MMP1, MMP10, MMP3, MXI1, MYO10, NDRG1, NEAT1, NEDD4L, NFIL3, NPC1, NR4A2,
NUPR1, ODC1, OGA, OGT, PDE2A, PDE8A, PDGFRA, PELI1, PLCB1, PLPP3, PMAIP1, PPP1R15A, PTN, PTP4A1, RALA, RAPGEF2, RGCC, RGS2, RHOB, RIOK3, RNF167, RNMT, RYBP, S100P, SAT1,
SCD, SEL1L3, SERTAD2, SIK1, SLC25A36, SLC2A3, SOD2, STC1, STC2, STX1A, TGFA, TNFAIP3, TRIB3, TSC22D3, UCP2, USP3, VEGFA, ZFP36, ZNF292, ZNF331

Decreased expression (74):
ABHD10, AGT, ARL6IP5, ATP6V1D, B3GNT1, BEX1, CALD1, CBR3, CCL19, CCNF, CCR7, CD59, COASY, COG2, COL1A1, CYB5A, DAPK1, DKK1, DNAJA3, ECI2, EED, ERBB2, FUCA1, FZD2, FZD7,
GAS2L1, GINS1, GJA1, HOXA10, HOXC6, HPGD, IL27RA, JADE2, KDELR3, LEPROTL1, MAGED1, MGP, MRPL15, MYH10, NFKBIA, NPY1R, NUDCD3, PCCA, PDGFD, PEX11B, PHB1, PIP4K2B, PLK1, PRSS23, RAD51C,
RBM34, RRAGA, RRS1, S100A7, SCEL, SEPHS1, SERPINB9, SERPINE2, SFRP1, SLC27A2, SLC61A1, SNRNP25, SPARC, SUV39H1, TBC1D4, TCF4, THY1, TRAPPC4, UMPS, VCAM1, VCAN, WBP1L, ZBTB18, ZNF652

Set: BRD-A39093044_K784-3187_HA1E_6.0_h_10.0_um
